BRD-K76543697
Homo sapiens, Harmonizome dataset LINCS L1000 CMAP Chemical Perturbation Consensus Signatures

Set type: small molecule perturbation
Association: gene-small molecule associations by differential expression of gene following small molecule perturbation
Measurement: gene expression by L1000 assay

Increased expression (158):
FANCL, EYA4, SULT1E1, GSTZ1, ODAM, RHBG, CST1, ITPR2, DDX47, PTPRG, RXRG, MTMR11, PDLIM4, TRPC1, SIX1, AMACR, FSTL1, ING4, HSD3B1, LAMA4, TRPM8, RBM28, SULF1, ANGEL2, RAI14,
TCHH, METTL17, C1QTNF3, IFI44, ERAP1, DET1, CPLANE1, ARHGEF10, YARS2, TTC31, ACSM1, SKIC3, IFT140, KLHL4, BBS4, SRPX2, FLVCR2, MLH3, DDX17, UBA3, GCFC2, NBN, INTS13, MYO3A, PIGB,
CCDC91, PRDM5, QTGAL, HNRNPR, EPHB4, NME3, UGGT2, C2CD5, QTRT1, INVS, STEAP4, IFI35, ACP6, DDX60, CST4, SDR39U1, ABCC9, NMUR1, ZNF112, PDE4D, PLEKHA5, NUBP2, LGALS1, MRE11, DCHS1,
MED4, ANXA2P2, HTR1D, PGLS, YAP1, RABEP2, NT5M, NBEA, DHX58, GPATCH2, CST2, CIAO3, ABCB7, LCE2B, REL, TLE1, MPG, AP4M1, VIM, KNOP1, NDE1, NME6, SIX3, RHBDF1, SHARPIN,
CNTLN, MYRIP, ZNF334, HEXA-AS1, SPON2, TNFSF11, XAF1, HSPG2, ANGPTL7, LHCGR, SLC25A6, IL15, BPY2, IL20RA, GTPBP10, TNFAIP2, RFXANK, HEMK2, ITGAX, CHKB, ANTKMT, SMAD3, HMGXB4, RRP15, NUCKS1,
TOGARAM1, MRPS27, EFHD2, EFNA5, THOC6, P3H4, INTS14, NPY2R, ABO, ZFHX4, PANX1, ALOX12B, SORCS3, PSMB8, MRPL9, APEX1, STAG2, FBN2, CASD1, PTCD3, HAPLN1, HTN3, PCGF1, NETO2, POPDC2,
VSX1, CALML5, CDKN2A, PMCH, BRCA1, FNDC3A, GPR31, DNAJC17

Decreased expression (211):
MSRA, LGMN, ZER1, ADGRA3, ALB, MS4A3, USP2, APOH, AQP1, BPI, P4HA2, FOLR2, DEFA4, MIR124-1HG, PPID, CEACAM8, BAHD1, CEACAM1, SCAMP2, RGL1, MMP8, CCND3, BCORL1, PRTN3, F3,
VRK3, HSP90AB1, ELANE, FGF9, BUD23, RTN3, SLC8A2, DPT, EPHX1, ATP6V1B2, KDSR, EPCAM, RMC1, PPP1R10, FTH1, AREG, PSAT1, FCGRT, DNAJC3, PIP4K2C, EIF4EBP2, NR0B2, CLN8, COQ8A, ORM1,
PGLYRP1, TUBA4A, ATP2A3, SERPINB10, EYA3, GORASP2, TSPYL2, C14orf132, NSD3, IL16, TCL6, EPX, AHSG, ITIH2, MPO, ZNF778, CACYBP, HPCAL4, SQOR, TMEM151B, CA4, GIMAP5, MT1F, SNIP1, MRPL18,
GLRX2, ITM2A, TSPAN13, RHCE, MAP2K3, SELENOP, DUSP9, NRDC, TUBA1C, MT1M, ARID3B, GRK6, SERTAD3, CES1, MAPT, RRAGA, AKIRIN1, ACKR1, RPL7A, LRRC59, SCGB2A1, MICB, YKT6, UBE4B, ASRGL1,
CXCL12, MPP1, NTSR1, SPCS3, ADIPOR1, CYTH1, RBM15, LILRB5, ELMO2, RPS15, PABPC4, RALYL, TACC1, PPIG, AOC3, CPT1A, VDAC2, KIAA0513, RAB33A, RFWD3, RPS6KA2, BSN, ODC1, NXF3, CELP,
ENOSF1, PLPBP, PADI2, SEC13, KDM7A, GIT1, MTCH2, SLC6A16, STIP1, WAS, P2RY13, PCDHGA9, TRAPPC6A, OSBP, CDK2AP2, PPP2CB, FAM107A, PPP1CA, CBFA2T3, SLC15A2, CDK12, F13A1, CAMK2G, RPS13, YWHAB,
RNF141, TBC1D13, C3AR1, SKAP2, NME8, EHD1, USP39, HAO2, MXD1, PIK3CG, DENND2D, PLEKHO2, PSMC4, CAMSAP1, CDKN1C, FXR2, MGST3, KDM5B, GBA3, INPP5A, DNAJB1, CHMP2A, WHR1, RPL31, SLC17A7,
IGFBP2, CTSG, AOC2, AIFM1, SLC5A2, PDE2A, VTCN1, SEC16A, PLTP, MAN1A1, UBB, KIR2DS4, NDUFS3, MGAT1, CA8, SLC2A8, CAPN3, ELAVL4, RIMS3, DNASE1L3, RBM14, GMPS, ANKHD1, CITED2, RAB11FIP1,
ALPG, ZBTB39, NOCT, CADPS2, BAZ1B, DERL1, MAP1LC3B, OS9, GOLGA7, RSU1, RNASE1
